# BRD-A33833419_-666_A375_6.0_h_10.0_um

Organism: Homo sapiens
Source: Harmonizome dataset LINCS L1000 CMAP Signatures of Differentially Expressed Genes for Small Molecules
Set type: small molecule perturbation
Association: gene-small molecule associations by differential expression of gene following small molecule perturbation
Measurement: gene expression by L1000 assay

Increased expression (64):
RIOK3, LST1, IRF8, UBB, IFRD1, HSPA1A, EGR1, CA2, GEM, RNMT, KDM6B, CX3CR1, CCN1, MAFF, TNPO1, MNDA, CDK7, KLF6, IRS2, TXNRD1, F3, NOTCH1, RGS2, SLC7A11, HMOX1,
MYC, MAP1LC3B, FHL2, PLAC8, SERTAD2, GADD45A, DDAH1, ETS1, JMJD6, EGR3, GCLM, S100A9, STC2, CLEC11A, MMP1, FOS, FOSB, 1060P11.3, EGR2, AKR1B10, NUP58, TMEM97, JUN, CHIC2, BCL6,
EMP1, JUNB, ME1, DDIT3, P3H2, MS4A6A, PSAP, PPP1R15A, NQO1, SLC2A3, EZH2, ATF3, BZW2, DUSP1

Decreased expression (18):
CNN1, PSPH, MCAM, ITGA6, ALDH1A1, MAGEA6, MAGEA3, TLE1, DEPTOR, CSGALNACT1, ITM2A, MYH11, PLN, TOP2A, MPPED2, NR2F6, ROBO1, MRPL34
